Organism: Homo sapiens
Source: Enrichr library L1000 Kinase and GPCR Perturbations
Set type: genes differentially expressed after knockdown, knockout, mutation or overexpression of the named gene
Resource: https://clue.io/

Up-regulated or higher (300):
ZNF221, PRKN, EFCAB6, PCDHB17P, CNR1, IKZF1, TAPT1, COX10, ZMAT5, APAF1, ZBED4, LY6G6E, ZNF140, MMP27, EGR4, MLNR, DENND6B, CDADC1, OPRM1, FAM174B, PLSCR2, MLLT10, GOLGA6A, GRID2, NF2,
RARB, VENTXP1, GPR68, TNP2, FNDC8, TAS2R13, KRTAP4-7, STK38, OR2S2, CYLD, SH3PXD2A, DIPK1A, SPAG11A, CYP4F2, RTF2, FAM149B1, MAGOH2P, APOLD1, EVI5, TTBK2, GARNL3, WRNIP1, NRDE2, VIPR2, PRKAA2,
FBXW4P1, LILRP2, ZC3H7B, TMEM238L, DDR1-DT, DNAH17, TEX13B, MYL12A, PTTG2, SLC52A1, PPIP5K1, RAD52, BMAL1, SAT1, TACR3, QPCTL, HS3ST3B1, ARB2A, CDC14A, CABP2, GHRH, SIRT7, PDE6H, GRK4, CASQ1,
KIR3DS1, ZNF41, SOCS1, IDI2-AS1, FAM13C, MIR622, NABP1, LAMB4, TRMT44, MYT1, AZGP1P1, EYA3, PRR14L, KCNB2, PRR34, CPA2, SYCE1L, TBC1D29P, BAIAP2L2, TRIM58, RNF208, NAG18, MROH9, CHEK1, CAMK2B,
PMS2P4, KRTAP2-4, ZNF440, BTRC, ATRX, CCL27, ACAD10, SSUH2, RECK, NR2C1, GPR173, TMEM144, PLA2G2F, GRB7, MBTD1, KHDC1L, ITGAL, SIKE1, SHH, RBMY2FP, ELAC1, APMAP, DDX49, SOS2, MED14,
PTGIS, LOC100127886, CDK5R1, SLC23A2, VCPIP1, FZD8, CRYBA1, UQCRB, NOP14-AS1, QTGAL, RAPGEF3, ESRRB, LOC100508797, PGRMC2, DNAH2, RPL13P5, CA3, SLC12A4, CYP2A7P1, PRLR, MRPL41, STK25, SLCO1B1, RAB40AL, LOC284244,
PCSK1N, VN1R1, ZNF471, PSG1, MST1L, LRTM1, RPL5, SLC6A7, VPS33A, ZFR2, ITGB1BP2, GPATCH4, SLC25A30, NPRL3, KISS1, SLCO1A2, OSBPL7, PPY2P, SP100, ZNF609, OR12D3, PFKFB4, DHODH, LBP, USH2A,
CDX4, OR12D2, TNR, LARP7, FOXD3, RPS2P45, MYOM1, ECI1, IL9R, CEP290, RBFA, L3MBTL1, ELOVL5, HTR7, WDR73, TONSL, TAS2R14, DGCR6L, SEPTIN4, GALR2, KIAA0408, AHDC1, FRMPD1, TAAR5, GABRA5,
KRTAP1-3, CCIN, PDCD1LG2, NIPBL, PHF7, CCNK, RXFP3, NLGN4Y, PCDHGA11, SS18L1, TSC1, MSH4, PSTPIP2, AVPR1A, TAS2R10, PLA2G2E, ZNF81, AMELX, GNAT2, TRIM3, RAD51D, RDH8, GOLGA1, FARP2, KAZN,
GRM8, SYT12, SLC66A3, VPS8, ZNF197, TXNIP, TPI1, TREM1, PRMT7, KCNIP2, PIEZO1, CCDC28B, NR6A1, NDUFA9, FCGR2B, MYOZ3, HABP4, DTNB, NEURL1, NPBWR2, ARNT, BMP8B, ABCA11P, KCNN3, SMG1,
OR3A1, PACC1, ODAD2, GRB2, SPEF1, POU4F3, LPAR4, GPR6, NRAP, HES2, WNT3, WDR25, NDUFAF5, KRTAP9-9, MGC2889, DSC3, GRM6, HPS6, TTTY2, CACNA1E, GLE1, RAPSN, ATP8B3, LRRC3, SH2D3C,
USP34, CFAP74, BCKDK, CDH15, LOC100287590, COL9A2, RAVER2, CPD, VAMP5, GPX5, MYB, ACKR5, NCR1, EDA, ZNF407, NADSYN1, THEMIS2, PCDH17, ZNF814, INTS8, DOP1A, TRMT9B, ZNF816, RSPH14, ADAM18

Down-regulated or lower (300):
DEGS1, LILRA6, FAM106A, LDHB, ZFP37, ARL8B, C11orf16, HNRNPR, HTR6, ABRAXAS2, MAPK14, MPL, PSMC3, RAD51AP1, C11ORF48, CLN6, HKDC1, MAGEC2, SLC35F6, ATG13, GORASP1, BAG4, ACAA1, RPL18, NDEL1,
ENOPH1, AKAP4, NUSAP1, SYNGR4, UTP20, FGF16, RABGGTA, CASP8AP2, USPL1, PRSS3, DNAJC9, GCA, CRYBB2P1, RER1, ADAM10, ETV4, HPS5, BCL2L11, MIS18A, DLEU1, PSPC1, TREX1, CLP1, RAB28, DPYSL2,
NAA80, GPSM3, SNAPC2, GPR31, ZWINT, ALG3, PBLD, ATP1B1, SLC1A6, FBXO22, C11orf24, UTRN, DTYMK, SYDE1, CCNB1, PACSIN2, SLC19A1, COL19A1, LRAT, HTR7P1, PGK2, EMP1, MED8, MBD3, MRPS18A,
ZFP36L1, RMND5A, FAM110D, CPSF4, NPAS1, B3GNT4, ASTE1, EEF1G, STOML2, PI4K2A, WDR12, RAD54L2, SPCS1, MBD1, EHBP1L1, PCLAF, RRAGA, MKLN1, EHMT2, PHOX2B, PHACTR4, CFL1, PLEKHF2, KCNC2, ENDOU,
SEMA4F, NUCLEOLIN, B3GNT2, TIAL1, PROCR, SOSTDC1, ABHD6, IDH1, ALKBH1, NUP107, PKP1, PPEF1, SEPTIN8, HDAC7, COLGALT2, H2BC6, BCL3, CH25H, PIGC, RPS23, MTHFR, MAP4K2, BORCS6, FASTKD4, PPRC1,
SS18L2, SCN5A, DOCK10, RPL7A, GNPTAB, CEP76, STAG2, RPP14, CDHR5, HCG26, EGLN2, ULBP2, PSMC2, TOMM40, ZSWIM8, METTL1, FYN, CACNG1, FOXE3, TRPM8, GOLGA2P5, SLC7A8, BAALC, DNM1L, TUBA4A,
MYO19, IMPG2, RNF2, PHB2, GATA2, SLC35C1, SPTLC1, CENPO, SMG5, SAP130, PRKAB1, ECHDC1, PIK3R4, PSD, POU6F1, ORC2, SLC16A8, TEAD3, PLPPR2, GJC1, PHKA1, C1QBP, IL17RC, ALOX12, KDM2A,
SPHK2, ETV1, PEX10, LOC100129648, SLC4A5, SLC38A2, TAF12, C3orf52, RPLP1, TRIM27, OTUD3, TGDS, SLC38A1, RPAP1, INPPL1, HTR5A, TKT, YKT6, PNMA2, CYLC1, BCHE, UGT8, MRPS22, BRF1, LIPE,
TM9SF4, CROT, OCRL, CAND1, ZBTB48, ADAM15, OGFR, ABCB8, MMP11, DRC4, GPR19, PSMD8, LMNA, GAGE1, PFKL, PICALM, AMBRA1, DMTN, ZNF764, DNPEP, KCNK7, DST, BCAS2, LOC80054, UCP3,
SLC35D2, NIF3L1, NOL6, NRIP3, ASF1B, NEFL, MYO1C, IL22, TTC4, MNX1, CYP26A1, TRMO, CYP4A22, NSUN3, RAB30, OR52A1, IL33, TTC17, KEL, RERE, VCL, SEC24C, ITGA10, BTN3A2, ESYT1,
KAT8, CXCR6, IL11, DYRK1B, ALLC, NSL1, FOXM1, MMP14, PRSS23, XBP1, CHRNA6, WDR59, MBTPS2, BAIAP3, PSMB5, ZNF322P1, DPF3, PIGQ, EXOSC2, HGC6.3, RAB1B, NOL9, H2BC14, RPL30, LSG1,
ZBP1, SPG7, UBE2V2, RBM34, HMGB1, BTBD7, DUSP13B, ENTPD6, GDF15, NT5E, CDKL2, UNC13B, PDPK1, POLD2, CRYBB2, FAM66D, ATP6V0A2, PSMD1, RAD51C, ORC5, ZNF212, CRYGC, DMWD, TBK1, PSMB6

Gene list: QRFPR knockdown 96h A549
